CPC011 MCF7 24H-vinorelbine-10.0
Homo sapiens, Enrichr library LINCS L1000 Chem Pert

Set type: genes differentially expressed after treatment with a drug or compound
Resource: https://clue.io/

Up-regulated or higher (86):
ABCA5, ABHD2, ADA, ADAM17, ADAMTS8, ADCK2, ADK, AHNAK, ANKRA2, APEH, ARHGAP25, ARHGEF10, ARIH1, ATP5PO, ATXN2L, B3GALT2, BAHCC1, BATF, BBS4, BCL7A, BCR, BHLHE40, BMP10, BNIP3, BPESC1,
BTBD8, BTD, C1orf35, C6orf62, CALM1, CAT, CCL18, CCNF, CDADC1, CDC14A, CDH17, CENPS, CEP104, CLDN7, CPN2, CTBP2, CTTN, DCLK1, DDX23, DISC1, DMWD, DNASE1L1, DSG2, DTL, ELF5,
EML3, EPOR, ETV5, FAM149B1, FCGR2C, G3BP1, GAPDH, GNAI3, GNL3LP1, GOLGB1, HIC2, HLF, HLTF, HOXA11, HSPG2, IGFBP1, IGFBP2, INTS3, KCNF1, KDM4C, KLHL21, LINC03124, NRG1, NTRK2, OGFOD1,
OTOF, PIGB, PROS1, PTPN22, RBFOX1, SEC22B, SMC1A, SUB1, SYK, TNFRSF25, USP7

Down-regulated or lower (96):
H4C4 CDS2 AUP1 GABBR2 CTSE PDLIM4 ARID3B NRIP3 KLHL27 FKBP14 ALDH3B1 ELAVL1 G6PC2 CYP1A1 UBR7 HDGFL3 AHCYL2 DENND3 CNOT4 LSR GRIN1 PIK3C2B FUBP1 NALF2 NRSN2
GAP43 MNAT1 CDKN1A CCL5 BEAN1 BLTP1 NPRL3 ARMH3 LAGE3 MTCL1 CLOCK ARPC3 PCBD1 TLE1 CD3G MAP4K5 ANKRD2 BMP7 ATN1 STK17A CALCRL CBX8 RTN3 AP2S1 HUS1
QKI EBP MAGOHB CACNG2 GYS1 CHEK1 DHX9 NUBP2 TOR1AIP1 BRCA2 TOPBP1 CD4 CALU ATP8B4 DFFB MIIP WIPF2 PMS2P3 PTMA DERA ATXN2 CLEC4M KBTBD11 ASAH1 FLJ11292
POLD4 ADAMTS7 ATP2A3 IL15 NRTN ASMT ALG8 ATIC PRDM4 CASP10 DEK ZNF132 NR4A2 RAB31 KIAA0485 PPP1R14B MYL9 ALDOC PPP1CA CYP4A11 CCDC15
